Set: A-Vietnam-1203-2004(H5N1)_7Hour_21865398_GSE28166
Species: Homo sapiens
Database: Harmonizome dataset GEO Signatures of Differentially Expressed Genes for Viral Infections
Study: GSE28166
Link: http://www.ncbi.nlm.nih.gov/geo/query/acc.cgi?acc=GSE28166
Set type: virus perturbation
Association: gene-virus associations by differential expression of gene following viral infection
Measurement: gene expression by microarray

Increased expression (301):
TMEM217, ZNF425, EIF4B, CYB5B, CHMP3, SNAPC5, HP, C1R, SAP30BP, MDP1, PACS2, SKA2, POLE4, IL18, CRYBB2, KRABD1, DHX58, EXOC3, AGER, CMC2, CHCHD7, APBB1, MRFAP1L1, PIGX, NKX2-8,
FOXD4, PDCL3, DNAJC19, PABPC4, RSL24D1, NDUFA6, KLHL24, NPFF, CORT, NDUFAF8, ITIH4, ABHD5, PFDN5, TOMM20, PUS3, LSG1, CENPS, PPIB, B4GALT3, GDE1, SYNPO2L, CLIP1, PSMC5, IFI35, VCF2,
EEF1B2, OR2A9P, RNF130, PITPNA, SPAG7, ZDHHC7, RFC2, ANP32E, PDSS2, DUS3L, TMA7, GBA2, ATG4B, PTGR2, GOLGA8A, HDDC2, TRIM41, THYN1, RUSC1, LOC100506098, CSRP2, MBTPS1, IMMP2L, CLMN, ITGB3BP,
LAMTOR1, VEGFD, RAD54L2, TCF19, TAF3, MXD3, NMB, HPS1, LEAP2, LCAT, KDSR, ALB, CHRNA10, HMGN1, TMSB15B, TCAIM, NDUFB5, CARD9, TOMM5, IDI2-AS1, UBE2Q1, RNASET2, LLPH, SIRT3, ANKK1,
RPS15A, NDUFB1, RPL37, UGT2B10, MRPS10, UBAP2L, TCEA2, LINC02901, IFIT2, COX6C, LOC399491, PGAP6, FLJ36840, FOXK1, KRT13, TMEM14A, PPA1, SLC35G5, DEAF1, NMRK1, PRR13, WDR49, OR7E156P, SERTAD4-AS1, IFI27,
TECPR2, GTF2H2B, TOMM7, LYRM2, DZIP3, TEX261, TCEA3, HNRNPA1L2, FKBP14, PF4, SH3GL3, MBOAT2, RSPH1, MKKS, C6orf89, DUSP23, LOC157562, RPL11, IDNK, SNRPF, PXK, ELOC, RPS18, CGGBP1, EIF3F,
SUN3, PDCD6, GLRX, CRYGS, DCLRE1C, RPS24, TMEM123, CRTAM, NDUFAF2, RP9P, ACAA1, RAB5A, VPS29, SNRPB2, RPL21, UBB, FAM174C, LOC100507387, CFAP210, CTNNBL1, CKS1B, ARL3, C1QTNF2, SLC39A11, ACTA1,
NDUFS6, SPA17, KRT31, COX7B, SLC9A5, C19orf18, SPATA20, ZNF500, RPL29P2, C1orf162, RPS21, METTL5, UQCRH, SSBP4, YBX1, FTH1, NFIB, TXNDC11, BEX5, ANKRD36, SERF1A, CDKN2D, ZFP2, PSMB7, KIAA2013,
AOPEP, LAT, TMEM248, NDUFAF4, KRTCAP3, LOC100506844, GPR161, MKNK2, PRXL2A, RAB33A, KLK8, HNRNPA1, PMS2P2, RAB40B, NF2, TXNL4A, CYB5A, LARP7, ZNF480, DANCR, HAUS2, COX20, ZDHHC11, UQCRB, NSMCE2,
SLIRP, PPP1R10, GATD3, PCGF2, MRPL33, UBE2D2, AMZ2, TMEM116, CCDC17, GALNT11, MRPL20, CSTF3, NEDD4L, DRAM1, IGLV1-44, CCDC47, MLLT11, GTF3C6, MCRIP1, TPD52, ALDH7A1, ENTREP3, HAUS4, CACYBP, PHYHD1,
LAG3, MOB2, AFTPH, CEP20, BUD31, TPPP3, GHRL, LRR1, CHCHD1, RPS23, PTS, TMSB15A, DND1, FAM90A1, UBE2I, IL20RB, CMSS1, REEP6, CECR7, PIGP, SYT17, IQCK, MRPL51, C22orf46P, DNAJC8,
DYNLT2B, BMS1, LINC00467, RPL22, NME7, PSMD11, LASP1NB, GINS2, LOC158960, MRPL22, KDELR2, ELAVL1, PDCD2, UBE2K, UBXN7, ANP32B, HAGH, SULT1A1, GUCY2F, MRPL35, GLUL, PRSS12, SP100, S100P, OST4,
ZCCHC2

Decreased expression (299):
TLR2, ZNF165, ST3GAL6, RAD18, SLC27A1, ST6GALNAC5, PURB, ZBTB3, ZNF35, ZNF93, AUNIP, SPNS2, FRAT2, ZFP36L1, ZSCAN20, FANCM, BAMBI, ANAPC4, GEMIN6, POC5, VIPAS39, TNFAIP8, NUP205, ZNF830, SPAG9,
ARID3B, CYTH1, DDX20, ZNF845, PEX19, TXNL1, LTO1, ASPM, FZD5, ZNF317, OVOL2, RFC3, ZNF200, PDCD2L, MSH2, ANKMY2, STON2, CEBPD, GEMIN4, LARS2, KIF20A, ATP7B, EIF4ENIF1, ADM, TICRR,
MCOLN3, COX8A, RPRD2, MTX2, HOXA9, BRAT1, ANXA2R, GUSB, INAVA, KIAA1549L, MSH6, CCNE1, PLEKHM1, CDKN2A, TRMT10C, FANCC, TBC1D3F, CDX2, ATP23, MYH9, SLC16A1, KPNA2, USP39, ATP6V0A2, PLXNA1,
GLG1, CTNS, EID2B, HASPIN, DHX35, F8A1, TYMS, COPB2, ESRP2, ADRB2, DNMT3B, STAU1, CLCF1, TARS1, KIFAP3, RGS2, ATP6V0A1, MYO5A, ZFP36, ZNF555, PPP2R3A, EPRS1, MYO1E, SYNRG, NUP88,
CIT, MAP1B, THBS1, ARMC8, NEURL2, FANCA, PRMT2IP, PHLDA1, WDR91, NOC3L, NXT1, BCAR3, CNOT10, LUC7L3, LIN9, KLF9, CDKAL1, TUBB6, TIGD1, NOTCH2, EIF3D, MAP3K9, ZNF671, LOC645195, PLK3,
RTN4R, PAGR1, NR2C1, CRYBG1, PLOD3, LCMT2, REPS1, CDH3, HSPA4, APLP2, DYRK2, MYO10, PCDHGB4, MB21D2, WASHC2C, THUMPD1, C1orf198, MTHFSD, BTG1, PSRC1, HHIPL1, PRMT6, RIGI, AMPD3, VRK2,
ALS2, FAM27E3, TADA1, RNF169, AHSA2P, HSPA8, ZNF572, FBXO46, SUMF1, CENPF, KTI12, ZNF79, SMIM10L2B, RFTN1, RPUSD4, PPM1A, SUSD6, LAMB3, ACO1, ZNF256, GPC4, APBB2, HYLS1, TP53RK, MKRN2,
IFI30, FZD2, CNTNAP3B, ZDHHC23, ZNF627, ANKRD49, MGC27345, LOC728705, ZSWIM3, GTPBP4, ANKRD37, PPP1R3C, CEP76, IGFBP3, ALG9, ADRA2A, CCNB1, TAF15, ZNF773, PLCXD1, BEND3, HERPUD1, DNTTIP2, TRIM52, HOXB4,
ARHGEF40, SERTAD1, TM9SF4, TAMM41, POGZ, PBX4, MTREX, MEX3A, NOL7, JARID2, PNPT1, PGM3, TMC5, SRPK1, ZNF34, AGA, SCO1, POFUT4, LOXL2, SCNM1, ZNF567, ZFTA, ZC3H12A, PSMC6, INTS4,
FNIP2, ISCA2, PSPC1, KCTD12, TBC1D13, HMGB2, CCDC97, ZNF419, DDX19A, RNF111, ZFAT, FAM120B, FIRRM, CTSH, HNRNPUL2, DUSP5, PRDX4, PTX3, RPTOR, LAMA3, MOCS3, HMMR, YWHAG, HEATR3, FAR2,
SUZ12, SHROOM3, BOLA1, OGFOD1, MRPS31, SETD4, CLP1, GNE, MAPK8IP1, TENT4A, MFN1, EIF4E3, TRAF3, LOC644189, SMAD3, TRIT1, SOCS2, LOC344967, ZNF622, PHF13, DYRK3, NCBP1, GMPS, ACSL1, PSMD7,
TIGAR, TRAF5, VPS35, SLC35F3, SNHG12, WDR7, RPGRIP1L, GRN, SPTAN1, SLC41A2, IP6K2, CCDC134, UMPS, PTCD3, SP1, TRIM4, RWDD2A, SLC19A2, RPA1, ZNF26, WRN, TRAF6, NFIL3, CELSR1
